# SPATA24

Organism: Homo sapiens
Source: Harmonizome dataset CM4AI KOLF21J CRISPRi Gene Perturbation Atlas
Set type: gene perturbation
Association: gene-gene perturbation associations by differential expression of gene A following perturbation of gene B
Measurement: gene expression by RNA-seq

spermatogenesis associated 24.  (NCBI Entrez Gene Database, 202051)

Increased expression (246):
HSPB7, B4GALNT1, P2RY6, SYCP2, MYOM3, WT1, MROH5, GRM6, DRD3, RBP4, RPA4, BARX2, VSX2, HPR, ANGPTL5, WEE2, GBP4, PLIN4, CASQ1, KLLN, KCNA5, HCRTR1, COL20A1, ATP5MGL, GLYATL3,
ORM2, LY6G6C, BLK, CELF6, CRISP2, OR10A3, ALB, TM4SF1, SLC35G5, CYP3A7, PCDHB6, AKR1C2, MAGEA2, PDIA2, SLC35G6, POM121L2, TDRD9, OR1L6, SMIM5, CD69, CRX, MAGED4, NPIPA3, MUC20, C3orf22,
BRS3, SP7, FOXR1, PDE7B, ARHGAP36, TYRP1, XCL1, TUBB1, SSTR3, TNFSF10, KRT79, FAM240A, TAS2R60, CLDN16, ZNF441, UGT2B7, MS4A5, DLK2, IL16, GDF7, ZAR1, C3AR1, CPNE8-AS1, REELD1, H2BK1,
ZNF593OS, OR52P1, TAFA3, TBXT, SLC7A13, SPAG4, ATP2B3, CCR4, PRB4, RAB44, CALHM5, PIGR, SBK3, CFHR3, GPR75, CD274, MAGEB1, TNFRSF14, GJD2, OR2L2, C1QL4, TLR4, IL5, NR1I3, CKM,
CLEC3A, CD9, KRT72, MORC1, NR2E1, CHRM4, CHRM1, GPBAR1, GCOM1, THEM5, KLK11, CH25H, CATIP, SAMD7, SLC4A1, SERPINC1, DCAF8L2, SMR3B, OR6C74, DYTN, DUOX2, ZP2, KAZALD1, PLSCR5, WFDC8,
ADAM7, PKDREJ, SLC6A12, HLA-DQB2, APOC2, IL17B, CXCR6, NRGN, TAS2R13, KCNA2, CPLX4, CASQ2, CYP4A22, PCDHGA4, CHRNB2, SLC22A7, SLC7A9, TPPP, WNT2, C1orf105, DEFB135, OR6B1, OR9A4, LY9, PLA2G2C,
GCGR, PPP1R27, CT55, PCDHGA11, LGALS12, KCNS2, CBARP, ZNF518B, DOCK10, CLDN20, ING4, CAMK1D, NAGK, TIGD6, ZNF268, LYSET, AGK, PRMT3, NDUFS2, DYRK2, FANCF, LSM14A, VANGL1, CD96, HMGCLL1,
SMTNL1, GALNT9, TPTE2, TTC22, SRM, DENND2B, OAS3, GSG1, LEKR1, WDCP, CHP1, JAZF1, ASF1B, PIK3CB, LIX1L, COL24A1, GRAP, WDR81, CNN3, C19orf33, UNC13C, SLC22A24, NDUFB4, PDCD5, NDUFV1,
ANKRD35, VDAC2, SLC23A1, CLDN2, METTL14, SLCO4A1, CBY1, CD36, CFAP144, BRD3, ZNF749, ID3, ZNF251, SNRNP70, DIPK1A, ZNF316, TMEM242, H1-5, RPS26, PSMA3, GATM, NFIB, CUX2, TMEM101, FAM107B,
UNC79, RHCE, ADGRG3, CENPM, ACE, UFL1, LIMD1, IL10RB, ATP23, IRS2, ARHGAP28, EXOC6, HPCAL4, M6PR, TBXAS1, HNRNPA2B1, STK36, DAPK2, PRRX2, ACIN1, TMEM106C

Decreased expression (108):
SCN4B CORT ABTB1 CALHM2 FKBP14 GLRA3 GNG8 GJA9 LOX FAM3D CLDN5 MYBPHL SPOCK2 ASAH2 BRINP3 C8orf74 EMCN CACNA1I MRPL53 KCTD4 TNFRSF6B CD8B GAGE10 LGALS7B HTR3E
CLEC4C FOXN4 ALX1 AIFM3 ESPNL CIMAP1D CCDC78 LMOD3 PCDHGA7 RSPH10B2 PCDHA7 ANKRD63 NANOS2 SH3TC2 WNT5A BPHL RPTOR LMBRD2 HNRNPM NMNAT2 IPCEF1 EEIG1 ABCB4 SLCO2A1 RUMY1
SNX32 TRAPPC6A MCOLN1 BNIP1 MBP CEND1 VCPIP1 TENT4A NCKIPSD PRSS53 EEF1AKMT4 ZNF526 GPR137B EXO5 ACTR2 UBE2J2 GPR162 SLC7A6OS ERMP1 RRP7A SH2D5 ARL10 RRH RNF180 ADAMTSL4
BAIAP3 ADRA1D ADH4 SLC26A6 MANEA STAT3 PKLR SYCP1 SCN2A ZSCAN30 KICS2 SCX PIP5K1B STAT6 TVP23A KIF19 NHLH2 MGAT4B LIMK2 GSPT2 FBXO36 FAM219B GPR171 COL9A2 APOBEC3B
XNDC1N NOS1 NOD1 DNAJA3 NHLRC2 TOP1MT IFITM3 WDR89
